Organism: Homo sapiens
Source: Harmonizome dataset LINCS L1000 CMAP Chemical Perturbation Consensus Signatures
Set type: small molecule perturbation
Association: gene-small molecule associations by differential expression of gene following small molecule perturbation
Measurement: gene expression by L1000 assay

Increased expression (43):
RUVBL1, PTDSS1, SCGB1D1, HEXA, MASP1, ITGB1BP2, FRS2, NACA, PLSCR3, TRO, CEACAM1, CALML4, MSI1, CLUL1, HCRTR2, PNMT, NCALD, ACSL5, UBA5, ABCF1, CEACAM21, ITGA9, PRTN3, PKP2, PLCL1,
APOC2, PCCA, VDAC2, ADH6, RPS24, PSG2, PTGS2, DCLK2, ALDH1L1, LPAL2, SV2A, BAAT, GNA14, GYPC, CPN2, GCGR, CAV3, MPDZ

Decreased expression (41):
DRAP1, DHRS7, FGFR2, PMM2, ETV1, STEAP4, OAZ3, CBR3, KDELR3, BACE2, TMEM106B, CCN5, RUSF1, BUB1B, RNF216, GNA11, AXIN1, ECHDC3, CHRDL1, ARHGAP29, WASHC4, SHCBP1L, ATP7A, TBL2, DPT,
CREBZF, MAGEA12, PTGER4, CAV2, NLRP1, CHKB, RNF121, FBXL18, CTBS, ASPHD1, GULP1, CSNK1G2, COBLL1, ODF1, SAC3D1, CPE

Set: BRD-K31487236
